Organism: Mus musculus
Source: Enrichr library RNAseq Automatic GEO Signatures Mouse
Set type: genes differentially expressed between conditions of a GEO RNA-seq study

Up-regulated or higher (250):
Gm21370 Ly6a2 Herc4 Tbc1d2 Sell Arhgap23 Sort1 Sbk1 Ikbkb Niban2 Fry Lilra6 Eif4ebp1 B3galt4 Ace Sephs2 Tmem165 Rab27a Msrb1 Ppp2r5a Plcg2 Vnn3 Tnfsf13 Tnfsfm13 Myo1h
Trim16 St8sia1 Stn1 Ip6k3 Hsh2d Spn Fam32a Saxo6 Frat2 GM14548 Plcb1 Spryd4 Mgst1 Elmo2 Hopx Cdkn2d Gm11699 Cdc42ep3 Ceacam1 Rem1 Slfn4 Clec2i Slc49a3 Rab3d Mmp8
Myo1f Snx1 Prr13 Dgkg Idh1 Cmas Stom Hp Slc22a15 Plod3 Vcan Daxx S100a6 Ndrg1 Grk5 Ddx28 Tstd3 S1pr4 Nfe2 Ampd3 Ear2 Hsd11b1 Gyg1 Slc35c1 Kctd20
Sash3 A530064D06RIK Sstr4 Tiam2 Arhgap24 Plp2 Nxpe4 Treml2 Myo1g Riox1 Abcc4 P2ry1 Tmem121b Dclre1b Gm10384 Ttc7 AB124611 Tmc8 Stk38 AI467606 Dnah12 Cd177 S100a4 Tnfrsf1b F5
Aldh1b1 Anxa7 Fgr Rbks Tusc1 Traf3ip3 Taldo1 Rnf144a Slc44a2 Tmprss11b Plec Ms4a8a S1pr5 Trim30b Fas Chil3 Jazf1 Slfn1 Bid Samhd1 Sirpd Itgb2 Scnn1a Nkiras2 Celsr3
Gm10693 Ptgir Ctse Lrrc20 Nxpe1-ps Ceacam19 Bex6 Nupr1 L1cam Hdhd5 H2-T24 Ccdc88c 1600014C10Rik Tmem38b Fcnb Ifitm6 Klf13 Gpr15 Fkbp1b Ethe1 Serpinb10 Fn1 Mid1ip1 Padi4 Tpd52
Rab44 Ctsg E2f2 Rab36 Fhip1b Cbx8 Rasa3 Dyrk3 6430548M08Rik Pgam2 Gramd2b Ccdc125 Mcf2l Pgd Rasgrp2 Arhgef18 Rras Msantd3 G430095P16Rik Ugt1a7c Tnfrsf8 Tmem43 Tmem71 Klhl42 Ripor2
Ccnj Tmc6 Smpdl3a Dgka Cyp39a1 Rhou Clec4d Zfp296 Ccdc180 Acss2 Inf2 Ly6c2 Ptpn1 Arid3a G6pdx Nat8l Slc66a3 Smim5 Ndufaf7 Ppp1r26 Pglyrp1 Mars2 Degs1 Syne3 F13a1
Slpi Prkab2 Otof Mrpl33 Btla Abca7 Zfyve9 Bmx F10 Adss1 Crybb1 Camkk2 Septin9 Atp2a3 Arsg Lpcat4 Socs6 Zbtb42 Tmt1a Pi16 Trem3 Rara Tmem156 Cyp2ab1 Gucd1
Serpinb1a C1galt1c1 Sgms2 Cdc42se1 Snrk P2ry10b Prkce Pik3r6 Nfam1 Slc22a4 Nadk Sqor Itgal Acap3 Nhsl2 Mcemp1 Ctdsp1 Klrb1f Arhgef37 Hgsnat Macir Hibch Arhgef1 Cd300lg Itgb3

Down-regulated or lower (250):
Abcc3, Acp2, Acp5, Adam19, Adap2, Adgre1, Adgrg5, Anpep, Antxr2, Aoah, Ap1b1, Apoe, Apol7c, Arhgap18, Arhgap19, Arl4c, Art2a, Art2b, Asb2, Atf3, Axl, Baiap2, Bank1, Basp1, Bcl2a1b,
Bcl2a1d, Bhlhe40, Btg2, C1qa, C1qb, C1qc, C3ar1, C5ar1, C5ar2, Card11, Ccl3, Ccl4, Ccl7, Ccnd2, Ccnl1, Ccrl2, Cd14, Cd164, Cd1d1, Cd274, Cd33, Cd72, Cd74, Cd81, Cd83,
Cd86, Cd9, Cdkn1a, Chst15, Cmklr1, Col14a1, Coq10b, Cpne2, Creb5, Crim1, Csrnp1, Ctsl, Cttnbp2nl, Cxcl10, Cxcl16, Cxcl2, Cxcl9, Dab2, Ddit3, Dip2c, Dnase1l3, Dtx4, Dusp1, Dynll2, Egr1,
Ehd1, Enpp4, Ephx1, Ets1, Ets2, Etv5, Fads1, Fam3c, Fgd2, Fmnl2, Fmnl3, Fnbp1, Fos, Fosb, Frmd4b, Gadd45b, Gadd45g, Gatm, Gbgt1, Gbp2b, Ggt5, Gla, Gna12, Got1, Gpr34,
Gpr65, H2-Aa, H2-Ab1, H2-DMb1, H2-DMb2, H2-Eb1, Hcar2, Herpud1, Hes1, Hic1, Hilpda, Hmgn1, Hspa5, Hvcn1, Idh2, Ier3, Ifrd1, Igfbp4, Igha, Igkc, Il1b, Il1r2, Impact, Iqgap3, Irs2,
Itga9, Itgax, Itgb5, Jade2, Jaml, Jun, Junb, Jund, Jup, Kcnip3, Kcnj10, Lacc1, Lair1, Lgmn, Lilra5, Loxl3, Lpcat2, Mafb, Mgat4a, Mmd, Mmp13, Mmp14, Mmp9, Mrc1, Ms4a7,
Mt1, Mvb12b, Mxd1, Myh10, Nek6, Nfkbid, Nfkbie, Nfkbiz, Nuak1, Odc1, Ophn1, Osm, P2ry12, P2ry14, P3h3, Palld, Pde4b, Pdgfb, Pea15a, Per1, Pf4, Pim1, Pim3, Plau, Plk2,
Plk3, Plxdc2, Pmaip1, Pnrc1, Ppp1r15a, Prss30, Ptgs1, Ptgs2, Ptms, Ptp4a1, Tns1, Rab20, Rab3il1, Rab7b, Rabgef1, Ralgds, Rasgef1b, Rasgrp1, Rgl1, Rgs1, Rhob, Rhoh, Rilpl2, Zfp36, RP24-560O24.2,
Rtn1, Sash1, Sbf2, Scimp, Sdc4, Selenop, Sema6a, Sema6d, Septin8, Sh3bp4, Sh3pxd2b, Siglece, Skil, Slamf6, Slc11a2, Slc37a2, Slc3a2, Slc7a8, Slco2b1, Slco3a1, Snx5, Spint1, Stab1, Stxbp1, Sult1a1,
Susd1, Tanc2, Tasl2, Tbxas1, Tceal9, Tent5c, Tgif1, Thbs1, Tiparp, Tlr12, Tmcc3, Tmem273, Tmem37, Tnf, Tnfaip3, Tnfrsf11a, Trim47, Trp53inp2, Tspan33, Ttc3, Tubb2a, Ubc, Usp11, Vav2, Zfp395

Gene set: Tissue-Resident Long-Lived Defined Tim-4 GSE114434 1
Study: GSE114434
